# EPDR1

Organism: Homo sapiens
Source: CM4AI KOLF21J CRISPRi Gene Perturbation Atlas, Harmonizome

Up-regulated genes (42):
AAK1, C13orf46, C17orf78, C7orf57, CCDC152, CD53, CDCA8, CHRNA9, CLCF1, CLEC2A, CMTR2, CTRL, CX3CL1, DNASE1L1, ECM1, EQTN, FAM110D, FBXL22, GYS2, H4C13, HSD17B8, IDNK, MAMSTR, MEI1, MKLN1,
MKRN3, MUSTN1, NOXO1, PATE2, PIAS1, PSPN, RPA4, RSPH4A, RTP1, SACK1A, SCARA5, SFT2D2, SLC22A24, SUSD2, UGT1A8, UTRN, ZNF408
